Organism: Homo sapiens
Source: KnockTF
Method: differential expression after knockdown or knockout of a transcription factor or cofactor; direction is not given

Most changed genes, in the source's order (499):
PRB1, CRYGS, KIF2B, PTGS2, MMP1, INHBA, EHF, LYPD4, TRIML2, TFPI2, LBX2, CYP4B1, CRISPLD2, CSF3, NDUFB5, SULT1E1, CCL20, LAMC2, OR51G1, IL1B, TREH, AADAC, IP6K3, MAP2, MYH8,
KRTAP5-6, NR1I3, SLCO2A1, IL6, ATOH8, PI3, LAMB3, PIRT, MAP4K1, CDH18, TMEM63C, HAO1, RNASE2, SEMA7A, CHST1, PLGLB2, BMP2, STC1, STAC2, SLC16A6, KRT80, CXCL2, IL1R2, SEMA6D, SERPINA1,
CMKLR2, C6orf58, LIPA, OR5H1, DDAH1, AKAP12, MPZL2, RAB39B, CXCL3, CYB5R2, BTF3P11, NCEH1, FIBIN, CADM3, PARM1, DGAT2, RTBDN, FBLN5, MS4A3, TTLL8, ACTL9, SLC27A2, MIR222, BCL2A1, XKR3,
DIDO1, AJAP1, LRRTM1, KRTAP19-3, NEBL, POLR3G, AFF2, VCAN, NGEF, KRTAP19-7, ARHGDIB, ANTXR2, CASR, TNFAIP3, OR5AN1, NFKBIZ, ACHE, KCND3, PTGS1, MAP3K12, SCML1, CMKLR1, CCDC43, SENP2, CASP10,
EPGN, PLSCR4, GPSM2, RDX, HTT, TGM4, FGF5, PCDH9, FLVCR2, ABCA13, OIT3, IKZF2, SP6, SLC66A3, RNASE2CP, GALNTL6, PRDM1, SEMA3A, OXSR1, COL12A1, HBEGF, FAT4, ICOSLG, SCNN1G, IL7R,
TRDMT1, DUSP5, RGL1, ZC3H12A, SUCO, CNR1, SERPINB4, PHEX, MAGEA3, PTPN22, OR2T35, MBNL2, IGSF5, ZNF385B, OR10A5, VEGFC, SSX1, CPEB2, KRTCAP3, SLCO4A1, CAMK2A, CARNMT1, RGMB, FABP3, KCNJ10,
MAP3K5, XAGE5, JARID2, KLHDC7B, ITGB8, CFLAR, ARMCX2, CDRT15P3, EBI3, ROS1, KRTAP2-1, MAGEA6, APOOL, SOD3, POPDC3, LOC388946, CYP19A1, MYBPC1, KSR1, ABCA1, CFAP184, ST3GAL6, GLI3, TMEM254, SLAMF9,
PTGFR, ESM1, UBA3, IL1A, FJX1, SLC35D1, NSL1, PTX3, EREG, DOCK11, ANKS1B, KRTAP19-4, KRTAP6-1, KIAA1191, ZNF790, CDK15, OTX2, SAT1, SMAD2, MMP14, RAB3B, SIX6, SSX2, MTMR7, DAB1,
CXCL1, CADPS, CFAP107, SNORD20, APCDD1, RNU11, PLAUR, TCAF2, USP28, MAST4, FITM2, COL6A6, DPY19L1, PDZD2, ADAMTS9, PLD4, SLC60A1, GJB2, SESN3, SLC4A10, RGN, C3orf52, RGS19, NLK, PSMB2,
CR1, TUBAL3, TRIML1, PITHD1, CNGA2, KYNU, RHD, GBP7, MFSD6, LRRC37A5P, CCDC39, BACH1, SNORA14A, SLC16A9, CASP7, ADRA1D, ZNF587, BLNK, CLASP1, NR1D1, MGC14436, ODAM, VNN1, ARRDC4, LY6G6D,
TMED2, KRT34, LPCAT3, GNLY, CDH6, CDKN2B, DKK1, LCN2, VSIG10, LIAS, SULT1B1, MRNIP, CXCL8, TYMSOS, TARP, KRT6C, EPHA3, MMP3, TTLL7, GSTA1, ISCA1, CDC42EP2, ADAM19, ZNF599, THBD,
SLC4A8, PHTF1, H2AC14, ME2, PLAC8, THSD4, RASGRP1, RASGRF2, SNORD115-38, NECAP1, HES6, LOC148696, HS6ST3, TIMD4, ERICH6B, SH3TC2, HTR1D, AOAH, TNIK, HMGA2, SLC9A9, FAM90A18, RRM2, EFNB1, TSPYL5,
DGAT2L6, B4GALT6, ANKRD1, PALMD, C11orf87, SLFN14, TMEM88, KAT2B, RAB4B, ZNF267, RHOBTB3, EBF1, UPP1, FZD8, CASP5, CALCB, EFHC1, KIR2DL1, TSPAN7, DTX1, THBS1, MIR19B2, IKZF3, LOC729020, GRAMD1B,
MAN1A1, CNOT11, SPRY2, RANBP10, SKP2, PLEKHA1, CYBRD1, ASAP3, C3orf62, SCARB2, ATRX, PRKD1, MROH8, AP1M2, AREG, LPXN, FICD, FGF21, TBX3, ST20, PLEKHA6, DCBLD1, KIR2DL4, NUP62CL, SLC5A3,
TRAK2, SNAP91, CREB3L1, OR8H2, DLX3, CA9, VSTM2L, ARHGAP19, CLMB, RHOBTB1, CNPY4, DAP, TRIM29, EXOC3L2, DCLK2, NLRP3, TMEM40, FAM43A, ADGRA2, CEMIP, ATP11C, SLC5A7, TNFRSF21, TMEM158, PYCR2,
MIR24-2, MOB4, MAPKAPK5, POU2F2, OR5M8, PALLD, SPAG17, RAB9B, FTO, GZMA, NKG7, PIR, MTMR4, LRTM1, OR4A47, BSPH1, OR10H5, SPRY4, MCAM, CTTNBP2, FOSB, TM4SF1, BEX1, RIMS4, TAF13,
SLC22A7, UBE2V2, UGCG, ENPP2, TRHDE, PDE3A, ELOVL4, SNAP23, TDRD12, HMGB3P1, SLIT2, CDC34, SALL2, TLCD4, OR1L6, REN, DNAJC28, SCRN1, RFTN1, TMEM51, SORL1, OAF, ITGA2, RRS1, CRIP1,
PLOD2, KLF9, ATP8B2, C1S, LINC00472, CYP4F11, OCLN, SPATA16, SEMA4F, CADM2, LRRC4B, IRS4, TLR3, GAPT, DUT, IPO8, STX12, SI, IQGAP2, CT47A10, LRRC7, HPSE, EXPH5, SLC7A2, MIR221,
ALOX5AP, MED20, CYFIP2, OAS2, ETFDH, PDSS2, VPS26A, LOC643837, SEMA3F, RNF19B, HRH1, FGF1, TRIM58, IL20, NFIX, NT5E, CAP2, GPLD1, ZHX1, TRPM3, MUTYH, PPP4R4, SORT1, OR2T10, LIMCH1,
ABCC2, KRT82, DCT, KIR2DL3, UGT2B28, ZNG1A, CCNJ, ZFP36L1, ARHGAP36, LBR, TXNDC8, MAPRE3, PPY, KCNE1, XRCC2, PCDHB8, LRRC57, SNORD50B, KLHL35, MRS2, GSTM3, GALNT6, MFGE8, TNFSF13B

Perturbed factor: ZNF165 (DataSet_03_288)
